Gene set: CRCGN008_HEPG2_24H:J19
Species: Homo sapiens
Database: Harmonizome dataset Carcinogenome Chemical Perturbation Carcinogenicity Signatures
Description: monoethylhexylphthalate 40.0 um perturbation at 24 h in HEPG2 (Carcinogenome)
Set type: small molecule perturbation
Association: gene-small molecule perturbation associations by differential expression of gene following small molecule perturbation
Measurement: gene expression by L1000 assay

Increased expression (74):
- MYLK (myosin light chain kinase)
- ADRB2 (adrenoceptor beta 2)
- HLA-DMA (major histocompatibility complex, class II, DM alpha)
- TATDN2 (TatD DNase domain containing 2)
- INPP4B (inositol polyphosphate-4-phosphatase type II B)
- CCL2 (C-C motif chemokine ligand 2)
- ABCC5 (ATP binding cassette subfamily C member 5)
- CHMP6 (charged multivesicular body protein 6)
- TBC1D10C (TBC1 domain family member 10C)
- BACE2 (beta-secretase 2)
- MCUR1 (mitochondrial calcium uniporter regulator 1)
- MOK (MOK protein kinase)
- P4HTM (prolyl 4-hydroxylase, transmembrane)
- PPARG (peroxisome proliferator activated receptor gamma)
- NR3C1 (nuclear receptor subfamily 3 group C member 1)
- ARL4C (ARF like GTPase 4C)
- DNMT3A (DNA methyltransferase 3 alpha)
- HOXA10 (homeobox A10)
- LCN2 (lipocalin 2)
- AXIN1 (axin 1)
- SNAP25 (synaptosome associated protein 25)
- MAP7 (microtubule associated protein 7)
- RRAGA (Ras related GTP binding A)
- PRKCH (protein kinase C eta)
- C2CD2 (C2 calcium dependent domain containing 2)
- PLSCR1 (phospholipid scramblase 1)
- RPA3 (replication protein A3)
- TAC4 (tachykinin precursor 4)
- CHN1 (chimerin 1)
- CCNF (cyclin F)
- SERPINE2 (serpin family E member 2)
- JADE2 (jade family PHD finger 2)
- C4A (complement C4A (Chido/Rodgers blood group))
- ANO10 (anoctamin 10)
- MAPKAPK5 (MAPK activated protein kinase 5)
- ERMP1 (endoplasmic reticulum metallopeptidase 1)
- SCRN1 (secernin 1)
- HEBP1 (heme binding protein 1)
- NCALD (neurocalcin delta)
- CORO1A (coronin 1A)
- POLR1D (RNA polymerase I and III subunit D)
- DCUN1D4 (defective in cullin neddylation 1 domain containing 4)
- ADH5 (alcohol dehydrogenase 5 (class III), chi polypeptide)
- NPTX1 (neuronal pentraxin 1)
- DCLRE1C (DNA cross-link repair 1C)
- MRPS10 (mitochondrial ribosomal protein S10)
- POLG2 (DNA polymerase gamma 2, accessory subunit)
- TIPARP (TCDD inducible poly(ADP-ribose) polymerase)
- USP6NL (USP6 N-terminal like)
- CKLF-CMTM1 (CKLF-CMTM1 readthrough)
- ZAP70 (zeta chain of T cell receptor associated protein kinase 70)
- FXYD2 (FXYD domain containing ion transport regulator 2)
- GPN3 (GPN-loop GTPase 3)
- EEF1E1 (eukaryotic translation elongation factor 1 epsilon 1)
- HEBP2 (heme binding protein 2)
- VCAM1 (vascular cell adhesion molecule 1)
- APOBEC3C (apolipoprotein B mRNA editing enzyme catalytic subunit 3C)
- CEMIP2 (cell migration inducing hyaluronidase 2)
- SMARCD2 (SWI/SNF related BAF chromatin remodeling complex subunit D2)
- MDC1 (mediator of DNA damage checkpoint 1)
- HBG1 (hemoglobin subunit gamma 1)
- CENPT (centromere protein T)
- CDK2AP2 (cyclin dependent kinase 2 associated protein 2)
- GALNT11 (polypeptide N-acetylgalactosaminyltransferase 11)
- CCDC85B (coiled-coil domain containing 85B)
- DYNLRB1 (dynein light chain roadblock-type 1)
- SLC2A4RG (SLC2A4 regulator)
- TRIP6 (thyroid hormone receptor interactor 6)
- SKIC2 (SKI2 subunit of superkiller complex)
- VEGFB (vascular endothelial growth factor B)
- TEX30 (testis expressed 30)
- PRKAG1 (protein kinase AMP-activated non-catalytic subunit gamma 1)
- AGO1 (argonaute RISC component 1)
- PRMT7 (protein arginine methyltransferase 7)

Decreased expression (63):
CCNB2 ARID5B OXA1L KDM3A NGRN TIMM9 CD320 CDC20 TLCD3A ITFG1 TUBB6 RGS2 CXCL2 ALDH7A1 TM9SF3 ID2 GNAS CCNB1 CHIC2 CTNND1 CRK FOS ACVRL1 ETHE1 SESN1
DET1 IGSF1 PUDP SOX11 FASTKD5 DERA PNMA8A FBXL12 PPP2CA CRABP1 SPAG4 GABARAP NRIP1 ST3GAL5 GPA33 FIS1 ZFHX4 RGS5 ANKRD46 NDUFS3 FLT4 MGAT4C GIMAP6 LRRC8E ENTPD1
CD300C DNAJB6 FLT1 EPHB2 COL9A2 DPYSL4 RPH3AL LRRC47 PSEN1 C5 GATA6 LEFTY1 PSMD11
